# Hexylresorcinol_SNU-1

Organism: Homo sapiens
Source: Harmonizome dataset Tahoe Therapeutics Tahoe 100M Perturbation Atlas
Set type: drug perturbation
Association: gene-drug perturbation associations by differential expression of gene following drug perturbation
Measurement: gene expression by RNA-seq

Hexylresorcinol perturbation in SNU-1 cell line (Tahoe Therapeutics)

Increased expression (100):
- BMP10 (bone morphogenetic protein 10)
- IMMP2L (inner mitochondrial membrane peptidase subunit 2)
- PKM (pyruvate kinase M1/2)
- ENO1 (enolase 1)
- SDK1 (sidekick cell adhesion molecule 1)
- POTEF (POTE ankyrin domain family member F)
- PYGB (glycogen phosphorylase B)
- GAPDH (glyceraldehyde-3-phosphate dehydrogenase)
- MKI67 (marker of proliferation Ki-67)
- SHC1 (SHC adaptor protein 1)
- ADAM10 (ADAM metallopeptidase domain 10)
- LOXL3 (lysyl oxidase like 3)
- ALDH1A2 (aldehyde dehydrogenase 1 family member A2)
- TXNRD1 (thioredoxin reductase 1)
- GBE1 (1,4-alpha-glucan branching enzyme 1)
- AGAP1 (ArfGAP with GTPase domain, ankyrin repeat and PH domain 1)
- GLI3 (GLI family zinc finger 3)
- PRELID2 (PRELI domain containing 2)
- EEF2 (eukaryotic translation elongation factor 2)
- NPAS2 (neuronal PAS domain protein 2)
- RPS12 (ribosomal protein S12)
- HSP90AB1 (heat shock protein 90 alpha family class B member 1)
- EEF1A1 (eukaryotic translation elongation factor 1 alpha 1)
- ARL4C (ARF like GTPase 4C)
- PDE4D (phosphodiesterase 4D)
- STAT1 (signal transducer and activator of transcription 1)
- KLF3 (KLF transcription factor 3)
- MACROD2 (mono-ADP ribosylhydrolase 2)
- MYO5C (myosin VC)
- PHLDA1 (pleckstrin homology like domain family A member 1)
- ITGA10 (integrin subunit alpha 10)
- APLP2 (amyloid beta precursor like protein 2)
- TANC2 (tetratricopeptide repeat, ankyrin repeat and coiled-coil containing 2)
- EIF2AK2 (eukaryotic translation initiation factor 2 alpha kinase 2)
- GSE1 (Gse1 coiled-coil protein)
- AMOTL2 (angiomotin like 2)
- ASPH (aspartate beta-hydroxylase)
- TTC28 (tetratricopeptide repeat domain 28)
- RPL37A (ribosomal protein L37a)
- EBNA1BP2 (EBNA1 binding protein 2)
- CCND1 (cyclin D1)
- BMP2K (BMP2 inducible kinase)
- GCLM (glutamate-cysteine ligase modifier subunit)
- RPL26 (ribosomal protein L26)
- TSC22D1 (TSC22 domain family member 1)
- AKAP12 (A-kinase anchoring protein 12)
- RPS2 (ribosomal protein S2)
- SLC2A13 (solute carrier family 2 member 13)
- TM4SF1 (transmembrane 4 L six family member 1)
- TPM4 (tropomyosin 4)
- FLNB (filamin B)
- GLI2 (GLI family zinc finger 2)
- RPL9 (ribosomal protein L9)
- CITED2 (Cbp/p300 interacting transactivator with ED-rich tail 2)
- MYL6 (myosin light chain 6)
- RPLP1 (ribosomal protein lateral stalk subunit P1)
- MYCBP2 (MYC binding protein 2)
- ARHGAP25 (Rho GTPase activating protein 25)
- ANKRD12 (ankyrin repeat domain 12)
- TOB1 (transducer of ERBB2, 1)
- PTPRF (protein tyrosine phosphatase receptor type F)
- HIVEP2 (HIVEP zinc finger 2)
- RPL31 (ribosomal protein L31)
- TPM3 (tropomyosin 3)
- DNAJC5 (DnaJ heat shock protein family (Hsp40) member C5)
- RHOB (ras homolog family member B)
- UNC13A (unc-13 homolog A)
- EMP3 (epithelial membrane protein 3 (MAM blood group))
- IFI6 (interferon alpha inducible protein 6)
- PIWIL1 (piwi like RNA-mediated gene silencing 1)
- RPS27A (ribosomal protein S27a)
- PCBP2 (poly(rC) binding protein 2)
- DUSP4 (dual specificity phosphatase 4)
- TMSB10 (thymosin beta 10)
- SEPTIN9 (septin 9)
- SUPT16H (SPT16 homolog, facilitates chromatin remodeling subunit)
- MYH9 (myosin heavy chain 9)
- RPL23 (ribosomal protein L23)
- TAS2R14 (taste 2 receptor member 14)
- POLR2A (RNA polymerase II subunit A)
- CDK19 (cyclin dependent kinase 19)
- CRYBG3 (crystallin beta-gamma domain containing 3)
- CDR2 (cerebellar degeneration related protein 2)
- CAMK1D (calcium/calmodulin dependent protein kinase ID)
- LARGE1 (LARGE xylosyl- and glucuronyltransferase 1)
- MTR (5-methyltetrahydrofolate-homocysteine methyltransferase)
- RPS8 (ribosomal protein S8)
- SMAD6 (SMAD family member 6)
- LRP10 (LDL receptor related protein 10)
- AHNAK (AHNAK nucleoprotein)
- RPS27 (ribosomal protein S27)
- HDGFL3 (HDGF like 3)
- ASAP1 (ArfGAP with SH3 domain, ankyrin repeat and PH domain 1)
- SOX6 (SRY-box transcription factor 6)
- PACS1 (phosphofurin acidic cluster sorting protein 1)
- ENOSF1 (enolase superfamily member 1)
- CEP250 (centrosomal protein 250)
- NFE2L1 (NFE2 like bZIP transcription factor 1)
- TNRC18 (trinucleotide repeat containing 18)
- MYO1E (myosin IE)

Decreased expression (100):
- HSPA5 (heat shock protein family A (Hsp70) member 5)
- HSP90B1 (heat shock protein 90 beta family member 1)
- SSBP2 (single stranded DNA binding protein 2)
- NFAT5 (nuclear factor of activated T cells 5)
- ERO1A (endoplasmic reticulum oxidoreductase 1 alpha)
- GOLGA4 (golgin A4)
- ZNF292 (zinc finger protein 292)
- GARS1 (glycyl-tRNA synthetase 1)
- RBM39 (RNA binding motif protein 39)
- ECT2 (epithelial cell transforming 2)
- QKI (QKI, KH domain containing RNA binding)
- ZFAND3 (zinc finger AN1-type containing 3)
- KMT2E (lysine methyltransferase 2E (inactive))
- NFIA (nuclear factor I A)
- SCD (stearoyl-CoA desaturase)
- NAMPT (nicotinamide phosphoribosyltransferase)
- TMSB4X (thymosin beta 4 X-linked)
- KDM3A (lysine demethylase 3A)
- CPED1 (cadherin like and PC-esterase domain containing 1)
- PTMA (prothymosin alpha)
- CRIM1 (cysteine rich transmembrane BMP regulator 1)
- RBPJ (recombination signal binding protein for immunoglobulin kappa J region)
- PPP2R2A (protein phosphatase 2 regulatory subunit Balpha)
- MKLN1 (muskelin 1)
- TFG (trafficking from ER to golgi regulator)
- IARS1 (isoleucyl-tRNA synthetase 1)
- EML4 (EMAP like 4)
- WAC (WW domain containing adaptor with coiled-coil)
- ITGB1 (integrin subunit beta 1)
- PDE4B (phosphodiesterase 4B)
- RBMS3 (RNA binding motif single stranded interacting protein 3)
- DSCAM (DS cell adhesion molecule)
- TBL1XR1 (TBL1X/Y related 1)
- CDC73 (cell division cycle 73)
- DLG1 (discs large MAGUK scaffold protein 1)
- RTN4 (reticulon 4)
- NCOR1 (nuclear receptor corepressor 1)
- RNF145 (ring finger protein 145)
- EPS8 (EGFR pathway substrate 8, signaling adaptor)
- ANKRD11 (ankyrin repeat domain 11)
- TAF1D (TATA-box binding protein associated factor, RNA polymerase I subunit D)
- SETD5 (SET domain containing 5)
- ARID4B (AT-rich interaction domain 4B)
- UBR5 (ubiquitin protein ligase E3 component n-recognin 5)
- PUM2 (pumilio RNA binding family member 2)
- ROCK1 (Rho associated coiled-coil containing protein kinase 1)
- JMJD1C (jumonji domain containing 1C)
- ELOVL5 (ELOVL fatty acid elongase 5)
- RAB1A (RAB1A, member RAS oncogene family)
- DYRK1A (dual specificity tyrosine phosphorylation regulated kinase 1A)
- RLF (RLF zinc finger)
- NIPBL (NIPBL cohesin loading factor)
- SENP6 (SUMO specific peptidase 6)
- MARCHF6 (membrane associated ring-CH-type finger 6)
- ZEB1 (zinc finger E-box binding homeobox 1)
- TTC3 (tetratricopeptide repeat domain 3)
- PABPC1 (poly(A) binding protein cytoplasmic 1)
- TMEM41B (transmembrane protein 41B)
- NCKAP1 (NCK associated protein 1)
- FNDC3B (fibronectin type III domain containing 3B)
- EXT1 (exostosin glycosyltransferase 1)
- BIRC6 (baculoviral IAP repeat containing 6)
- EVI5 (ecotropic viral integration site 5)
- TRA2A (transformer 2 alpha homolog)
- UBE2D3 (ubiquitin conjugating enzyme E2 D3)
- NUP58 (nucleoporin 58)
- STRN3 (striatin 3)
- MAP4K5 (mitogen-activated protein kinase kinase kinase kinase 5)
- RHEB (Ras homolog, mTORC1 binding)
- USP3 (ubiquitin specific peptidase 3)
- KMT2C (lysine methyltransferase 2C)
- PNISR (PNN interacting serine and arginine rich protein)
- LCORL (ligand dependent nuclear receptor corepressor like)
- ANK2 (ankyrin 2)
- ZCCHC7 (zinc finger CCHC-type containing 7)
- MON2 (MON2 regulator of endosome-to-Golgi trafficking)
- COG5 (component of oligomeric golgi complex 5)
- ASXL1 (ASXL transcriptional regulator 1)
- SMCHD1 (structural maintenance of chromosomes flexible hinge domain containing 1)
- CNOT1 (CCR4-NOT transcription complex subunit 1)
- PDGFC (platelet derived growth factor C)
- FBXO11 (F-box protein 11)
- HSPA9 (heat shock protein family A (Hsp70) member 9)
- MLLT10 (MLLT10 histone lysine methyltransferase DOT1L cofactor)
- WDR43 (WD repeat domain 43)
- HSPD1 (heat shock protein family D (Hsp60) member 1)
- AKAP9 (A-kinase anchoring protein 9)
- CCNL1 (cyclin L1)
- ARIH1 (ariadne RBR E3 ubiquitin protein ligase 1)
- CALR (calreticulin)
- HDLBP (high density lipoprotein binding protein)
- HDAC9 (histone deacetylase 9)
- FXR1 (FMR1 autosomal homolog 1)
- MATR3 (matrin 3)
- COPA (coat protein complex I subunit alpha)
- MORF4L2 (mortality factor 4 like 2)
- MSI2 (musashi RNA binding protein 2)
- CHD1 (chromodomain helicase DNA binding protein 1)
- RAB7A (RAB7A, member RAS oncogene family)
- ZNF644 (zinc finger protein 644)
